Organism: Homo sapiens
Source: Harmonizome dataset LINCS L1000 CMAP Signatures of Differentially Expressed Genes for Small Molecules
Set type: small molecule perturbation
Association: gene-small molecule associations by differential expression of gene following small molecule perturbation
Measurement: gene expression by L1000 assay

Increased expression (38):
- 1060P11.3
- ABHD4 (abhydrolase domain containing 4, N-acyl phospholipase B)
- AKR1C1 (aldo-keto reductase family 1 member C1)
- AKR1C2 (aldo-keto reductase family 1 member C2)
- AKR1C3 (aldo-keto reductase family 1 member C3)
- ASNS (asparagine synthetase (glutamine-hydrolyzing))
- CDKN1A (cyclin dependent kinase inhibitor 1A)
- CRISP3 (cysteine rich secretory protein 3)
- CSTA (cystatin A)
- DDIT4 (DNA damage inducible transcript 4)
- DNAJB1 (DnaJ heat shock protein family (Hsp40) member B1)
- EPHX1 (epoxide hydrolase 1)
- FOSL1 (FOS like 1, AP-1 transcription factor subunit)
- GABRE (gamma-aminobutyric acid type A receptor subunit epsilon)
- GADD45A (growth arrest and DNA damage inducible alpha)
- GULP1 (GULP PTB domain containing engulfment adaptor 1)
- HBB (hemoglobin subunit beta)
- HMOX1 (heme oxygenase 1)
- HSPA1A (heat shock protein family A (Hsp70) member 1A)
- HSPA6 (heat shock protein family A (Hsp70) member 6)
- HSPH1 (heat shock protein family H (Hsp110) member 1)
- IER5 (immediate early response 5)
- KRT13 (keratin 13)
- MAGEA3 (MAGE family member A3)
- MAGEA6 (MAGE family member A6)
- NQO1 (NAD(P)H quinone dehydrogenase 1)
- PIR (pirin)
- PROM1 (prominin 1)
- PSAT1 (phosphoserine aminotransferase 1)
- S100A8 (S100 calcium binding protein A8)
- S100A9 (S100 calcium binding protein A9)
- SERTAD2 (SERTA domain containing 2)
- SLC7A11 (solute carrier family 7 member 11)
- SPRR3 (small proline rich protein 3)
- SRGN (serglycin)
- TXNRD1 (thioredoxin reductase 1)
- UCP2 (uncoupling protein 2)
- WNT5A (Wnt family member 5A)

Decreased expression (21):
- NFIB (nuclear factor I B)
- POSTN (periostin)
- GJA1 (gap junction protein alpha 1)
- MAF (MAF bZIP transcription factor)
- ARHGAP29 (Rho GTPase activating protein 29)
- SOX4 (SRY-box transcription factor 4)
- CCNE2 (cyclin E2)
- TNIK (TRAF2 and NCK interacting kinase)
- ITPR1 (inositol 1,4,5-trisphosphate receptor type 1)
- RSRP1 (arginine and serine rich protein 1)
- GBP1 (guanylate binding protein 1)
- KRT14 (keratin 14)
- MFAP5 (microfibril associated protein 5)
- CXCL14 (C-X-C motif chemokine ligand 14)
- CA12 (carbonic anhydrase 12)
- ALCAM (activated leukocyte cell adhesion molecule)
- NFKBIA (NFKB inhibitor alpha)
- HES1 (hes family bHLH transcription factor 1)
- PRDX2 (peroxiredoxin 2)
- GATA3 (GATA binding protein 3)
- BAMBI (BMP and activin membrane bound inhibitor)

Set: BRD-A63583287_-666_MCF7_6.0_h_10.0_um
